BRD-K03221986
Homo sapiens, Harmonizome dataset LINCS L1000 CMAP Chemical Perturbation Consensus Signatures

Set type: small molecule perturbation
Association: gene-small molecule associations by differential expression of gene following small molecule perturbation
Measurement: gene expression by L1000 assay

Increased expression (495):
BCL2L10, GIP, S1PR5, TEDC2, LLPH, NMUR1, TMEM143, H3C1, EYA4, RPL13P5, CACNA1E, CABP2, H2AC14, H4C7, AANAT, CFAP46, MRPL41, UTS2, CCAR2, CPLANE2, YWHAH-AS1, PCDHGB4, XCR1, TTLL4, ADGB,
SOX14, ATN1, NPBWR2, RXFP3, PPP1R2C, H1-1, FN3K, CCDC40, ABO, CDH7, GALR2, PPP1R37, RFX1, DGCR6L, TAF6L, POU6F2, SSTR1, MTNR1B, CRYGC, PGPEP1, ZNF771, MC3R, PKD2L2, RPAIN, SNTG2,
TRPC2, ELOA2, PHB2, OMP, ATXN7L1, NCR1, FGF8, TNPO1, ESRRB, PDE6C, H2AC18, SHH, KCNF1, SLC25A30, TRAIP, TNFRSF21, PBOV1, NTN3, MAPK4, TIMM22, OVOL1, SCRT1, NPM3, LBX1, MOS,
OR2F2, SLC15A1, GHRH, PITPNM3, PLA2G2F, TNP2, ZBTB33, LMX1B, FAM215A, PTENP1, ALX4, GSC2, PPY2P, H4C1, COL9A3, KCNK13, PRR34, H2AC13, OBSCN, ADAMTS13, ADM2, GJA5, PRRG2, TLR6, ST8SIA2,
LRIT1, STMN3, LRRC3, DTYMK, SLC7A4, ADRA1B, SLC4A10, PAX3, SECTM1, DOT1L, GALE, ACTR5, PRKCG, LOXL3, PRDM12, RS1, ACOXL, FOXD3, RAB40C, SLC6A11, ZNRF4, ELOVL6, CHMP6, CDX4, PCDHA6,
ARR3, NXPH3, TLX3, PSPN, CHD1L, PDE6A, PIGL, GNGT1, POMC, GRIN2D, CRACDL, CEND1, CACNA1F, MLN, ASIP, UBE2I, GNRH2, DNAJC17, B3GALT5, MCRS1, LCN1, GEMIN7, RAD52, SULT1E1, DCTD,
MLNR, C10orf95, WNT3, POU3F3, CPNE6, OR10H2, PAX7, CEACAM4, MGAT5, NVL, CRYBA1, P2RX6, CWF19L1, NEUROG2, FSTL4, FFAR3, LTBP4, WNT6, RAB35, ABCB8, TEF, PCDHA5, H2AC8, AP4E1, DUX4L8,
DRD5, CRHR2, SHANK1, HTR7, ZNF549, PYCR3, CLDN17, MBD3, TULP1, FOXD2, ANGPT4, G6PC3, CLDN11, ETV4, RAB9BP1, CAVIN1, SYNGR4, GALR3, CYB561D2, JPH2, CBX2, GKN1, FOXC2, ZNF780B, PKD2L1,
COL9A1, TRMU, SERPINB2, FNDC11, PDX1, KRT33A, TMC7, MYDGF, PRLH, MATN4, TREX2, AMHR2, HOXD12, HEYL, SCNN1D, C11orf21, SRY, PRDM11, EPHA7, CRYBB2, KCNV2, GS1-600G8.3, CCDC57, GBX2, MRGBP,
NPPC, RLBP1, OR1F2P, PLA2G2E, CLCA3P, MTSS2, DHFRP3, CXCR5, MPIG6B, DLX4, KCNE1, GNB1L, THRB, PRKACB, CFAP43, ANKRD36BP2, TEX28, PPDPF, DIDO1, ZNF407, FGF18, SOX15, POU1F1, ASCL2, GUCA1B,
VENTXP1, BMERB1, NEK3, EFHC1, NUBP2, FOXB1, ROS1, APBA1, H2BC15, RAB5IF, CYP2F1, OPRK1, SLC25A42, TAPT1, ALPI, RIMS1, ZNF814, AMBN, IL4, FAM90A1, CAPZB, VWA7, HDAC2, ANKRD2, DOK3,
TRAF4, GRM4, H1-5, PRRX2, IGF2BP3, ZNF8, OSBP2, SLC9A3, ALDH4A1, GZMM, VHL, HYAL2, DECR2, PRDM8, GRIK1, DPM2, FSCN2, MXD4, TRHR, GRIK4, SCN8A, ZNF324B, CBY1, PGC, BPESC1,
DUS2, AP4M1, RPS9, IL2, PPP2R3B, SLC6A7, COQ6, AGK, TSSK2, TEX12, HOXC5, NBR2, SEC14L3, CENPA, PNKP, PACC1, GJA3, GPR50, KCNQ4, OR2F1, MRTO4, KCNA10, LHX5, ZNF674, TPSG1,
SLC2A4RG, CHRNA4, H1-4, GPR173, IL12B, COQ4, NTF3, NKX6-1, ARFRP1, FUT7, LIPF, TRMT2A, FGF6, PRRG3, PYGO1, CLDN15, NHERF4, IL12RB1, CDY1, GRK1, SPMAP2, TRIM46, ZNF157, RAB11B, SLC35H1,
HTR1A, DUSP2, PTMS, OR11A1, MYO19, GHSR, PTH, DSN1, PTPN12, TLL1, GDF9, HOXB8, RSPH14, DGKQ, SLC13A4, TREH, GDNF, WNT1, MIIP, KRTAP1-3, TAS2R13, DLEC1, TMEM161A, RXRG, XPO4,
SULT1B1, HAAO, ATP8B3, ANO2, E2F1, PDE12, IFT54, UTF1, CLCN2, MLST8, TP73, CPAP, NEB, MCF2L2, DISC1, LORICRIN, SLC25A21, F2RL2, GTF2A1, FGF3, U2AF1, XPA, S1PR2, FOXL1, DUSP11,
PTGS2, HLA-G, LINC00939, OGDH, SHC1, DNAAF8, MALL, IRX4, GRID2, MTRF1L, HDAC3, ATXN3L, OPRD1, ZNF385D, LENEP, TYMP, UCKL1, IFNA8, ABHD17A, PAX4, POU4F3, ADPRH, AMH, PITX3, GALK1,
PODXL2, TLX1, MRM1, TAS2R14, BMP3, CD1B, RFPL1, MTG1, NEUROG3, HIF3A, NALF1, TBXT, FCGR1A, GABRA2, FAM86C1P, CBARP, HMOX2, TWNK, PCDHA3, AGBL3, MYCNOS, MRPL24, PDE11A, ACBD4, ZNF428,
EFNA4, NOS1, ALOX12B, AFF3, DHX35, SYCE1L, TPSD1, ADRM1, PPP4R4, EMILIN2, LY6E, F10, CARS2, FGF5, RFC3, PRORP, PLEKHH3, TOM1L2, NAALADL1, PPEF2, FSD1, SNX29, CALML5, IGFBP3, ASMTL-AS1,
DHODH, PDLIM2, NECAP2, MPHOSPH8, SLC26A1, NCAPH2, HAPLN2, TIAM2, LGALS2, DUSP21, ADISSP, CDCA3, TWF2, USH2A, PSORS1C2, ROR2, IVL, OR2J2, GUCY2D, GJA8

Decreased expression (181):
DEPTOR, AVIL, ZNF443, SRPRB, HADHB, PDP1, MAP2K1, HIVEP2, HSPA2, GAL3ST4, KHDRBS3, EPB41L2, PDGFRA, COL4A4, ARHGAP5, ANKRD46, NFASC, DEPP1, BACE1, KLHL26, CLCNKB, THBS2, SLC39A14, AREL1, INSR,
RALBP1, ACBD3, KLHL3, FOXN3, ZCCHC14, USP32P2, NID2, COL4A3, RGS16, MPZL1, FBXO34, INPP4A, TENM4, ARID4A, MAPK1IP1L, ITGA9, PELI2, TSC1, COL11A1, EXD2, GCH1, UBXN2B, CELSR2, ANKRD12, ERO1A,
RAP2A, NUP210, ZNF195, WDFY3, AGL, PSMG1, DAAM1, SETD5, SSPN, SUPT7L, ATG14, ATG2B, TARS1, RNMT, MBTPS1, ITSN2, ARL8B, KLHL2, GORASP1, APPL1, OXCT1, VPREB1, VAMP7, RBM12B, MOCS1,
OXSR1, TRIB2, ALDH6A1, USO1, IGLL1, ALDH5A1, HECTD4, COBLL1, VAPA, EIF2AK3, CPNE3, NTRK2, SC5D, SUMO4, NAV2, DDR2, ITIH5, RCHY1, TMEM50A, RAB2A, SOCS1, WWOX, MKRN2, RGL1, SMURF1,
KCNS3, ARHGEF12, PRP4K, RIMBP2, RAB5A, ABCA5, GOLGA2P5, ALDH7A1, PPFIBP2, SQSTM1, ATP6V1B1, GNG7, MED13, VLDLR, TBC1D4, RCAN1, IL1RAP, JAG1, NR3C2, PEBP1, AGO3, FBXO21, GRAMD2B, CDK14, NR1D2,
CYRIA, FOSL2, APPBP2, FMR1, PLPBP, PFKFB3, LY96, USP33, TP53BP1, TRIM23, ECM2, MCCC1, FOXO4, CCDC28A, SLC23A2, TMEM260, SATB1, PANK3, PPP3CC, NINJ2, TMEM135, GHR, EGF, ANOS1, GJA1,
RAB33A, APC, ANKRD13C-DT, ZNF23, IGBP1, PTK2B, GEMIN8, RAB17, RECK, TMF1, ATRN, GFPT2, ARID5A, MAN1C1, MAP3K4, SNX19, EPOR, CPQ, TXNRD1, ARMCX1, VDAC2, TYK2, RRAGD, DGKI, WDR37,
ABCA1, ATP6V1H, STUM, MAN1A1, AP1G1, ZFPM2
